BRD-K67809808
Homo sapiens, Harmonizome dataset LINCS L1000 CMAP Chemical Perturbation Consensus Signatures

Set type: small molecule perturbation
Association: gene-small molecule associations by differential expression of gene following small molecule perturbation
Measurement: gene expression by L1000 assay

Increased expression (162):
MYC, BHLHE40, EWSR1, CYREN, KRT37, ZC3H7A, FHL2, VRK2, SLC7A11, UGGT2, SHMT2, TGIF1, PHLDA1, PERP, ZNF33B, ZNF202, DAZAP1, MICALL1, ZNF804A, WDR74, TSR1, CEBPB, TOE1, ZZZ3, POLI,
KHNYN, RDX, TLCD3A, THUMPD2, POLR3C, RRS1, S100A2, TTC31, TRMO, DNAJB12, NLE1, MRPS18B, KCNK5, CADM1, IBTK, STC2, THG1L, THOC6, SNUPN, SREK1, TLK1, DCTD, USP3, TMEM185B, NUBP1,
CCL18, VEGFA, INPP1, SRSF7, EXOSC8, TPBG, TNFAIP1, HMGA2, ZNHIT6, TRIB3, WDR43, DKK1, AKAP8, IL5RA, CA6, POLR3E, FKBP11, ETS2, PRELID3A, JADE2, NFKBIE, SPATS2L, OLFML2B, FOSL1, RBFA,
RPS17, ENTR1, DNAJC2, PIGO, REV1, TCF7L2, QTRT1, DUS4L, FGF22, OPRK1, MARCKS, MTHFS, AGO2, ARHGEF2, CYB561, LTBR, IRAK1, BASP1, ITPA, MLLT10, ALG5, MRPL46, MRPL19, GTPBP2, PPRC1,
DVL1, PUM3, UTP25, NFKB1, ZNF239, TNFRSF12A, SNAPC5, TCHH, HNRNPDL, ID1, UBE2E3, TKFC, EIF3J, DGUOK, BAG2, PCDHGB4, NEDD4, SLC3A2, NSMAF, CYP4F11, ALDH3A1, CAPN6, PDGFC, ZNF282, TJAP1,
TMEM258, AKR1C3, AVEN, AIMP2, KYNU, NR3C1, APOBEC3A, HTR7, GNL3, LINC00472, RAD50, PLAU, BID, PPCDC, ANXA1, PPIB, PMF1, ZNF7, PCID2, LRFN4, AKR1C1, ELK3, MYO10, OR1F2P, PLEC,
SMYD5, GRWD1, CCDC170, ANGPTL7, RRP7A, RAB30, STAG1, ETFA, NFATC1, SFN, DNAAF1, YAP1

Decreased expression (150):
- RAP1GAP (RAP1 GTPase activating protein)
- RPS6KA1 (ribosomal protein S6 kinase A1)
- PLA2G15 (phospholipase A2 group XV)
- WFS1 (wolframin ER transmembrane glycoprotein)
- FOXO4 (forkhead box O4)
- BLCAP (BLCAP apoptosis inducing factor)
- CYTH1 (cytohesin 1)
- CAND2 (cullin associated and neddylation dissociated 2 (putative))
- MARK4 (microtubule affinity regulating kinase 4)
- SEPTIN6 (septin 6)
- AAMDC (adipogenesis associated Mth938 domain containing)
- NAGA (alpha-N-acetylgalactosaminidase)
- ELMO2 (engulfment and cell motility 2)
- SMPD1 (sphingomyelin phosphodiesterase 1)
- PCMT1 (protein-L-isoaspartate (D-aspartate) O-methyltransferase)
- HAGH (hydroxyacylglutathione hydrolase)
- CNPY4 (canopy FGF signaling regulator 4)
- EIF4EBP2 (eukaryotic translation initiation factor 4E binding protein 2)
- SLC6A8 (solute carrier family 6 member 8)
- GSDMB (gasdermin B)
- PCK1 (phosphoenolpyruvate carboxykinase 1)
- LUZP1 (leucine zipper protein 1)
- IL1RAP (interleukin 1 receptor accessory protein)
- CTR9 (CTR9 component of Paf1/RNA polymerase II complex)
- PLEKHB2 (pleckstrin homology domain containing B2)
- ATP5F1B (ATP synthase F1 subunit beta)
- ACO2 (aconitase 2)
- TUBB4A (tubulin beta 4A class IVa)
- PCYOX1L (prenylcysteine oxidase 1 like)
- PEBP1 (phosphatidylethanolamine binding protein 1)
- SACM1L (SAC1 like phosphatidylinositide phosphatase)
- UBE2L6 (ubiquitin conjugating enzyme E2 L6)
- HSDL2 (hydroxysteroid dehydrogenase like 2)
- TPST1 (tyrosylprotein sulfotransferase 1)
- LEPROTL1 (leptin receptor overlapping transcript like 1)
- ANAPC5 (anaphase promoting complex subunit 5)
- TBXA2R (thromboxane A2 receptor)
- PPFIA3 (PPFI scaffold protein A3)
- ZDHHC3 (zDHHC palmitoyltransferase 3)
- ABCB9 (ATP binding cassette subfamily B member 9)
- SLC25A4 (solute carrier family 25 member 4)
- CD72 (CD72 molecule)
- SDHAP1 (SDHA pseudogene 1)
- VAMP3 (vesicle associated membrane protein 3)
- MAOA (monoamine oxidase A)
- SYP (synaptophysin)
- NARF (nuclear prelamin A recognition factor)
- SASH3 (SAM and SH3 domain containing 3)
- SORT1 (sortilin 1)
- CEACAM1 (CEA cell adhesion molecule 1)
- PINK1 (PTEN induced kinase 1)
- CEACAM21 (CEA cell adhesion molecule 21)
- PPP1CC (protein phosphatase 1 catalytic subunit gamma)
- MARCHF2 (membrane associated ring-CH-type finger 2)
- GUCA1A (guanylate cyclase activator 1A)
- SLC46A3 (solute carrier family 46 member 3)
- GIMAP4 (GTPase, IMAP family member 4)
- FBLN5 (fibulin 5)
- PINLYP (phospholipase A2 inhibitor and LY6/PLAUR domain containing)
- HECTD3 (HECT domain E3 ubiquitin protein ligase 3)
- ATP6AP2 (ATPase H+ transporting accessory protein 2)
- VASH1 (vasohibin 1)
- IFI6 (interferon alpha inducible protein 6)
- GNPTAB (N-acetylglucosamine-1-phosphate transferase subunits alpha and beta)
- PTPN1 (protein tyrosine phosphatase non-receptor type 1)
- TMOD1 (tropomodulin 1)
- ABCA8 (ATP binding cassette subfamily A member 8)
- AK1 (adenylate kinase 1)
- BBS9 (Bardet-Biedl syndrome 9)
- GNG7 (G protein subunit gamma 7)
- DHTKD1 (dehydrogenase E1 and transketolase domain containing 1)
- TARDBP (TAR DNA binding protein)
- NOSIP (nitric oxide synthase interacting protein)
- RAI2 (retinoic acid induced 2)
- HLTF (helicase like transcription factor)
- ALAS1 (5'-aminolevulinate synthase 1)
- STXBP1 (syntaxin binding protein 1)
- SKAP2 (src kinase associated phosphoprotein 2)
- SIRT2 (sirtuin 2)
- GRN (granulin precursor)
- LCP1 (lymphocyte cytosolic protein 1)
- COL4A3 (collagen type IV alpha 3 chain)
- ASAP3 (ArfGAP with SH3 domain, ankyrin repeat and PH domain 3)
- RAB4B (RAB4B, member RAS oncogene family)
- ATP6V1B1 (ATPase H+ transporting V1 subunit B1)
- COL4A4 (collagen type IV alpha 4 chain)
- KCTD2 (potassium channel tetramerization domain containing 2)
- CPNE3 (copine 3)
- SPARC (secreted protein acidic and cysteine rich)
- DDX25 (DEAD-box helicase 25)
- THRA (thyroid hormone receptor alpha)
- MPZL1 (myelin protein zero like 1)
- ASAH1 (N-acylsphingosine amidohydrolase 1)
- ATP5IF1 (ATP synthase inhibitory factor subunit 1)
- MX1 (MX dynamin like GTPase 1)
- CCL2 (C-C motif chemokine ligand 2)
- LDLRAP1 (low density lipoprotein receptor adaptor protein 1)
- COPG1 (coat protein complex I subunit gamma 1)
- TPMT (thiopurine S-methyltransferase)
- ITM2A (integral membrane protein 2A)
- ALDH9A1 (aldehyde dehydrogenase 9 family member A1)
- TBC1D31 (TBC1 domain family member 31)
- SLC25A20 (solute carrier family 25 member 20)
- ZDHHC14 (zDHHC palmitoyltransferase 14)
- SERINC3 (serine incorporator 3)
- MGST3 (microsomal glutathione S-transferase 3)
- PPP2R1B (protein phosphatase 2 scaffold subunit Abeta)
- ECM1 (extracellular matrix protein 1)
- GIMAP5 (GTPase, IMAP family member 5)
- VASH2 (vasohibin 2)
- DAB2 (DAB adaptor protein 2)
- M6PR (mannose-6-phosphate receptor, cation dependent)
- SENP5 (SUMO specific peptidase 5)
- PPFIBP1 (PPFIB scaffold protein 1)
- LGALS9 (galectin 9)
- KIF1B (kinesin family member 1B)
- ABHD6 (abhydrolase domain containing 6, acylglycerol lipase)
- CLN8 (CLN8 transmembrane ER and ERGIC protein)
- SSBP2 (single stranded DNA binding protein 2)
- REEP1 (receptor accessory protein 1)
- PARP1 (poly(ADP-ribose) polymerase 1)
- PDE6D (phosphodiesterase 6D)
- VPS33A (VPS33A core subunit of CORVET and HOPS complexes)
- BNIP3 (BCL2 interacting protein 3)
- COX6C (cytochrome c oxidase subunit 6C)
- KAZN (kazrin, periplakin interacting protein)
- NSF (N-ethylmaleimide sensitive factor, vesicle fusing ATPase)
- ACOT7 (acyl-CoA thioesterase 7)
- MT1M (metallothionein 1M)
- NDRG4 (NDRG family member 4)
- HDAC1 (histone deacetylase 1)
- WAS (WASP actin nucleation promoting factor)
- SNX4 (sorting nexin 4)
- SPOCK2 (SPARC (osteonectin), cwcv and kazal like domains proteoglycan 2)
- TRAK2 (trafficking kinesin protein 2)
- RECK (reversion inducing cysteine rich protein with kazal motifs)
- SDHA (succinate dehydrogenase complex flavoprotein subunit A)
- CHODL (chondrolectin)
- CHUK (component of inhibitor of nuclear factor kappa B kinase complex)
- CLSTN3 (calsyntenin 3)
- PCYOX1 (prenylcysteine oxidase 1)
- APMAP (adipocyte plasma membrane associated protein)
- MAOB (monoamine oxidase B)
- HACD2 (3-hydroxyacyl-CoA dehydratase 2)
- YPEL1 (yippee like 1)
- TKTL1 (transketolase like 1)
- BTN3A1 (butyrophilin subfamily 3 member A1)
- PLA2G2A (phospholipase A2 group IIA)
- TPST2 (tyrosylprotein sulfotransferase 2)
- CYTH4 (cytohesin 4)
